Organism: Homo sapiens
Source: Harmonizome dataset Tahoe Therapeutics Tahoe 100M Perturbation Atlas
Set type: drug perturbation
Association: gene-drug perturbation associations by differential expression of gene following drug perturbation
Measurement: gene expression by RNA-seq

Increased expression (100):
HSP90AB1, ITPR2, AKAP9, PCBP2, CD46, RPS12, OXR1, ZNF292, MACC1, KMT2E, RBM26, PCM1, TTC3, JMJD1C, OGA, PTEN, MBNL2, KMT2C, TMF1, ARHGEF12, SET, HELZ, VIM, OGT, CEMIP2,
MATR3, ZNF148, P4HA1, PRAG1, LUC7L3, DST, LRP6, PPFIBP1, SRRM2, TOP2A, ESYT2, RUNX1, BCLAF1, LRBA, NKTR, XPO1, SRSF11, UBA6, PHC3, SETD5, PCLO, SREK1, NEBL, HNRNPA1, PRRC2C,
PNN, RPS3, KIZ, GARS1, USP33, AVL9, MAST4, ANK3, VGLL4, MBNL1, YEATS2, TENT2, EXOC1, RAB6A, ETNK1, HNRNPDL, SNX9, TNRC6A, DSPP, PTPN14, GOLGA4, KDM6A, BIRC6, SERINC3, RALGAPA2,
TNKS, SF3B1, COG5, EEF2, RPS6KA3, RPL3, PRELID2, SKIC3, CCDC82, PSAT1, TM7SF3, LSM14A, RICTOR, USP47, SPRED2, TAF15, PPP1R12A, CKAP5, CDK19, PCCA, HSP90AA1, RNF149, TPR, MNAT1, FNBP1L

Decreased expression (100):
GAPDH, NAV2, ROBO2, ACTG1, TMSB10, INTS6, PTMA, TPT1, SLC2A3, NKD1, CCND1, HNRNPA2B1, AKAP12, SDK1, VCL, SLC5A3, CDH13, PTPRN2, HSPA5, AHNAK, ANO1, SLC38A2, ACTN4, DDX5, RPS24,
DCBLD2, RPL35A, IMMP2L, ADGRL2, BACE2, GMDS, RPLP1, IER3, ANXA2, KRT18, MRPS6, RALY, SMURF2, RPL32, RPS23, TRMT11, RPS11, RPS21, SLC2A1, GNB1, SLC16A3, MYO1D, RPL38, EGR1, S100A10,
RPL34, H1-0, FUS, RPL23, TUBB, EIF4A1, LOC102724023, HDAC4, HNRNPK, HMGB1, ZBTB38, FLNB, LOC112694756, RPS5, RPS27A, RPS15, PDE4D, TFRC, FRMD5, RPLP2, SLC1A5, NPAS2, ASPH, SQSTM1, IGF1R,
RPS13, KLF5, CRK, CDKAL1, ZSWIM6, RPS19, SNTB1, MT2A, TM4SF1, YWHAE, SERPINE1, RPS6, SKAP1, RPL8, MAML2, PLEC, PHLDA1, CDK6, KRT8, STAU1, TMEM123, GRIK5, LRMDA, CUX1, FHIT

Set: Ralimetinib dimesylate_SW480
Ralimetinib dimesylate perturbation in SW480 cell line (Tahoe Therapeutics)
